Organism: Homo sapiens
Source: Enrichr library LINCS L1000 Chem Pert
Set type: genes differentially expressed after treatment with a drug or compound
Resource: https://clue.io/

Up-regulated or higher (35):
- ADA (adenosine deaminase)
- ADAM12 (ADAM metallopeptidase domain 12)
- BCL11A (BCL11 transcription factor A)
- BLNK (B cell linker)
- CFD (complement factor D)
- CHI3L1 (chitinase 3 like 1)
- COL11A1 (collagen type XI alpha 1 chain)
- COL3A1 (collagen type III alpha 1 chain)
- CPVL (carboxypeptidase vitellogenic like)
- CXCL10 (C-X-C motif chemokine ligand 10)
- DCN (decorin)
- DRAM1 (DNA damage regulated autophagy modulator 1)
- DSE (dermatan sulfate epimerase)
- ECM2 (extracellular matrix protein 2)
- F13A1 (coagulation factor XIII A chain)
- FBLN1 (fibulin 1)
- FMO2 (flavin containing dimethylaniline monoxygenase 2)
- LOC100505650
- LUM (lumican)
- MFAP3L (microfibril associated protein 3 like)
- MFAP5 (microfibril associated protein 5)
- MMP9 (matrix metallopeptidase 9)
- MXRA5 (matrix remodeling associated 5)
- NPR3 (natriuretic peptide receptor 3)
- PDGFRA (platelet derived growth factor receptor alpha)
- PRSS21 (serine protease 21)
- SEL1L3 (SEL1L family member 3)
- SELENOP (selenoprotein P)
- SOD2 (superoxide dismutase 2)
- SORL1 (sortilin related receptor 1)
- THY1 (Thy-1 cell surface antigen)
- TMEM45A (transmembrane protein 45A)
- TMT1A (thiol methyltransferase 1A)
- VTCN1 (V-set domain containing T cell activation inhibitor 1)
- WNT5A (Wnt family member 5A)

Down-regulated or lower (28):
DPYSL2, APOBEC3B, TLE1, MACF1, TIPARP, DUSP5, ZNF185, RRM2, MAP1B, SLC16A3, NET1, PHLDA1, PCNA, FOSL1, CEACAM5, DKK1, PLN, MAFF, PCP4, SPRY2, CDC25B, ATP1B1, COA3, CDC20, IER3,
PDLIM4, NOP56, TM4SF1

Gene list: LJP005 MDAMB231 24H-mitoxantrone-3.33
